Organism: Homo sapiens
Source: Harmonizome dataset Tahoe Therapeutics Tahoe 100M Perturbation Atlas
Set type: drug perturbation
Association: gene-drug perturbation associations by differential expression of gene following drug perturbation
Measurement: gene expression by RNA-seq

Increased expression (100):
- HSP90AB1 (heat shock protein 90 alpha family class B member 1)
- ABTB2 (ankyrin repeat and BTB domain containing 2)
- HIVEP2 (HIVEP zinc finger 2)
- LAMB3 (laminin subunit beta 3)
- FTH1 (ferritin heavy chain 1)
- HSP90AA1 (heat shock protein 90 alpha family class A member 1)
- ZSWIM6 (zinc finger SWIM-type containing 6)
- VEGFA (vascular endothelial growth factor A)
- SMAD3 (SMAD family member 3)
- EEF2 (eukaryotic translation elongation factor 2)
- MYH9 (myosin heavy chain 9)
- INTS6 (integrator complex subunit 6)
- PCBP2 (poly(rC) binding protein 2)
- TXNIP (thioredoxin interacting protein)
- RIMKLB (ribosomal modification protein rimK like family member B)
- NPM1 (nucleophosmin 1)
- EEF1A1 (eukaryotic translation elongation factor 1 alpha 1)
- BRD2 (bromodomain containing 2)
- MACF1 (microtubule actin crosslinking factor 1)
- DSPP (dentin sialophosphoprotein)
- SMOC1 (SPARC related modular calcium binding 1)
- TJP1 (tight junction protein 1)
- HNRNPA1 (heterogeneous nuclear ribonucleoprotein A1)
- PPP1R15A (protein phosphatase 1 regulatory subunit 15A)
- ARRDC3 (arrestin domain containing 3)
- NAV2 (neuron navigator 2)
- DUSP5 (dual specificity phosphatase 5)
- TGM2 (transglutaminase 2)
- PCLO (piccolo presynaptic cytomatrix protein)
- DNAJC5 (DnaJ heat shock protein family (Hsp40) member C5)
- RPS12 (ribosomal protein S12)
- RPS18 (ribosomal protein S18)
- OXSR1 (oxidative stress responsive kinase 1)
- IRS2 (insulin receptor substrate 2)
- LUC7L3 (LUC7 like 3 pre-mRNA splicing factor)
- DSCAM (DS cell adhesion molecule)
- EIF4G2 (eukaryotic translation initiation factor 4 gamma 2)
- ERRFI1 (ERBB receptor feedback inhibitor 1)
- ARHGAP26 (Rho GTPase activating protein 26)
- FLNA (filamin A)
- TPM3 (tropomyosin 3)
- APLP2 (amyloid beta precursor like protein 2)
- PLEC (plectin)
- SFTPA2 (surfactant protein A2)
- MYL6 (myosin light chain 6)
- LOC102724023 (glutamine amidotransferase class 1 domain containing 3B)
- SPTAN1 (spectrin alpha, non-erythrocytic 1)
- MYO5B (myosin VB)
- RACK1 (receptor for activated C kinase 1)
- RPS3 (ribosomal protein S3)
- HSPA8 (heat shock protein family A (Hsp70) member 8)
- CCNL1 (cyclin L1)
- VPS13B (vacuolar protein sorting 13 homolog B)
- RPS2 (ribosomal protein S2)
- IMMP2L (inner mitochondrial membrane peptidase subunit 2)
- MYO1E (myosin IE)
- PCDH1 (protocadherin 1)
- KTN1 (kinectin 1)
- ARGLU1 (arginine and glutamate rich 1)
- HNRNPH1 (heterogeneous nuclear ribonucleoprotein H1)
- CTBP2 (C-terminal binding protein 2)
- CD59 (CD59 molecule (CD59 blood group))
- RPL3 (ribosomal protein L3)
- BCAR3 (BCAR3 adaptor protein, NSP family member)
- NCEH1 (neutral cholesterol ester hydrolase 1)
- SPTBN1 (spectrin beta, non-erythrocytic 1)
- CLDN4 (claudin 4)
- CRIM1 (cysteine rich transmembrane BMP regulator 1)
- GPRC5A (G protein-coupled receptor class C group 5 member A)
- ETS1 (ETS proto-oncogene 1, transcription factor)
- TBC1D8 (TBC1 domain family member 8)
- CTNNB1 (catenin beta 1)
- SAMD4A (sterile alpha motif domain containing 4A)
- B2M (beta-2-microglobulin)
- WWC1 (WW and C2 domain containing 1)
- THBS1 (thrombospondin 1)
- SHB (SH2 domain containing adaptor protein B)
- NR3C1 (nuclear receptor subfamily 3 group C member 1)
- YBX1 (Y-box binding protein 1)
- RPL21 (ribosomal protein L21)
- VMP1 (vacuole membrane protein 1)
- AKAP13 (A-kinase anchoring protein 13)
- ANO6 (anoctamin 6)
- HNRNPDL (heterogeneous nuclear ribonucleoprotein D like)
- SRRM2 (serine/arginine repetitive matrix 2)
- BHLHE40 (basic helix-loop-helix family member e40)
- NR4A2 (nuclear receptor subfamily 4 group A member 2)
- WNK1 (WNK lysine deficient protein kinase 1)
- EIF5 (eukaryotic translation initiation factor 5)
- ATP1A4 (ATPase Na+/K+ transporting subunit alpha 4)
- DCBLD2 (discoidin, CUB and LCCL domain containing 2)
- SIPA1L1 (signal induced proliferation associated 1 like 1)
- H1-10 (H1.10 linker histone)
- SET (SET nuclear proto-oncogene)
- RPS17 (ribosomal protein S17)
- DYNC1H1 (dynein cytoplasmic 1 heavy chain 1)
- IL1RAP (interleukin 1 receptor accessory protein)
- EGFR (epidermal growth factor receptor)
- EIF3A (eukaryotic translation initiation factor 3 subunit A)
- EIF4B (eukaryotic translation initiation factor 4B)

Decreased expression (100):
GAPDH, TPT1, PTMA, FUT8, F3, DSG2, NPEPPS, CD2AP, PARP14, DLG1, TMSB10, KRT19, TMEM123, TM4SF1, TPM4, ACTG1, EPS8, MUC4, EMP1, HLA-B, ANXA2, TNFSF10, ANLN, ASPH, HSPA5,
SMURF2, IGFBP3, SERPINB1, S100A6, HMGA1, KPNB1, LAMA4, WSB1, GNAS, SYT14, LY6E, RPS24, LMO7, RAB1A, B4GALT5, ANKRD10, HLA-E, ITGB1, ZBTB20, HIF1A, AHNAK, CAV1, MAML2, WFDC2, VCL,
ERO1A, NUCKS1, TSC22D2, MEF2A, SULF2, RPL34, SYNGAP1, ARID4B, MAP3K13, PGK1, UBE2H, FNDC3B, MARCHF6, RLF, C6orf132, DDX60, BMPR2, RIGI, DEK, PLAT, ZC3HAV1, FCHSD2, ZFAND3, INPP4B, ACTN4,
KLF5, S100A10, TNFRSF21, FN1, MUC20, RUNX1, PLEKHA5, ARPC2, SLC25A36, SORBS2, UGCG, DAPK1, ITGB6, ADAM10, NRP1, SEMA3A, HLA-C, WDR45B, ANKHD1, ALDH1A3, OGA, AFF4, TUBB, SEMA4B, ARF1

Set: Fluvoxamine (maleate)_Panc 03.27
Fluvoxamine (maleate) perturbation in Panc 03.27 cell line (Tahoe Therapeutics)
